Organism: Homo sapiens
Source: Enrichr library RummaGEO DrugPerturbations 2025
Set type: genes differentially expressed after treatment with a drug or compound
Resource: https://rummageo.com/

Up-regulated or higher (451):
ACTR10, RAB21, HLCS, HSPA4, GLRX, IL7R, FAM133B, INAFM2, CRY1, RDH10, SCML2, ID2, RTN3, ITGB2, POLR3K, PRCP, CLDN15, FAM171A1, SMG8, C3orf52, ATP9A, VCL, INTS7, RTRAF, SUMO2,
SLC35E2B, RRAD, KCNG3, PLPP3, PLIN4, PHACTR3, TMEM254, DAD1, SUPT4H1, HSPA1L, HIPK2, HSPA8, EPHX1, ASAP1, CHN1, SCN8A, CCNY, GALM, SEC24C, CXCL8, PPME1, SRXN1, POLR3A, NSUN2, NPEPPS,
ANXA7, EPHA5, AP3M1, PKDREJ, CERS2, PIGH, MRPL13, FAM222A, SLC25A25, AZIN1, EPB41L3, ATP5PO, COL6A3, DPP4, SERTAD2, PKIB, DERL1, UGT8, GPR176, NXF1, ZNF623, RER1, GPC4, COX11, CRABP1,
MAGT1, ZNF778, MLEC, PPARG, NAP1L3, SLC25A19, NDST2, NEFL, HSP90AB1, COMMD3-BMI1, FBN1, PRRC1, SNAPC1, LMO7, TMEM39A, CHKA, SDHAF2, PLCL2, LRRC14, ARRDC2, UBE2QL1, PPP1R15B, BUD23, SEPTIN6, PCOLCE2,
MCOLN2, PTPRH, PEX19, P4HA1, PRDX5, DCAF1, P4HTM, POLR2K, RNF144A, DIABLO, MPP2, RABGEF1, DUSP3, AFAP1, KANTR, GIGYF2, ZFYVE26, CAMK2G, ICOSLG, CISD1, NSF, MECP2, QTRT2, KCNMA1, MTARC1,
SPRING1, AKT3, FUNDC2, RBM23, CREM, SNTB1, PLCE1, CUL2, MPRIP, SLC25A21, JMJD6, RBBP5, SCARA5, ZNF217, TSPAN33, IP6K1, LCN2, METTL13, TBL1X, SLC35F3, DNAJB1, CD55, TFAM, TPD52, C5,
TMTC1, FRMD3, FTSJ3, ENY2, ANKRD13C, PPIF, OR8G5, TFF2, CHPT1, DCP1A, GBE1, PCYOX1L, PRKCA, MIMS2, KRT80, KLF10, TOX4, RPN2, KAT6B, HOXB13, GNA12, ZNF699, RECQL4, TMEM50B, SUPV3L1,
SGSH, PPP3CA, FRMD6, ATP2A3, HHLA1, OSBPL1A, ACBD3, NKAPD1, ZNF800, BDNF, RSBN1L, NKIRAS1, TACR1, CENPL, ZWINT, VASH1, LSM3, TSPAN8, CDKN3, AMH, PHF8, RPIA, GNAZ, PTP4A2, ARPC1A,
CALB1, TSLIG3A, SPAG1, MALSU1, DNAJC3, PPP1CC, BAG2, SIDT1, SLC29A4, CGAS, LRRK1, BIRC5, TYK2, SHISA3, FBXO45, HS3ST5, CSTF2T, PSEN1, STYX, COA7, SFPQ, ELOC, FERMT2, TMTC2, AKAP12,
SPAG9, ENDOV, TSPAN15, CHRNA1, CFH, ST3GAL1, PDK2, GOLM2, COX16, C1R, GOSR2, CNIH1, KDELR2, C2CD2, DNPEP, NGLY1, MACIR, MTCL1, KATNAL2, PAICS, LDLRAD3, NTSR1, TGFB2, CLCF1, ZNF587,
SDC2, LSG1, ANKRD40, NAA50, CACYBP, SFMBT2, TACC1, GTF3A, GGA3, RNF114, TBX2, TFRC, ALG8, AIRIM, CYP27A1, SIM2, LOXL4, MTDH, POGLUT3, SCCPDH, SIX2, ARHGAP28, SRPRA, NFE2L3, TSPYL5,
TMEM209, OR2W3, ZNF3, MAP1B, YOD1, TMX1, DNM1, SERPIND1, SIX4, DDAH1, FAM124A, C8orf76, TTC7B, ARF4, TIMP2, TMEM106C, FST, LAMC3, CUX1, WDR82, TTYH2, MAX, TENT4A, BZW2, NANP,
RELT, BMPR1B, IMPA1, C13orf46, DDHD1, ATAD3B, ERH, SLC5A3, UNC119B, EIF1AD, NUP153, TATDN2, SLC6A6, ZNF26, COL13A1, DNAJB6, KEAP1, AHSA1, ABI3BP, RPL26L1, DEGS1, OTULIN, MARCKSL1, LTBP1, INPP5A,
DCAF13, ELOVL2, TMEM64, LOXL1, ZNF16, MLPH, RRP15, SOD1, VTI1B, CLCN4, SLC35B1, CABLES1, ANKRD46, MGAT5, TMEM185B, LSM11, STIP1, DIP2C, LPAR1, TXNRD1, PTPRJ, MMP1, DNAJC22, SH3BP5L, PTDSS1,
SLC41A1, HMOX1, RNF216, PSMC5, DSEL, TMX2, INSR, PHOSPHO1, SRGN, ASXL1, MED6, PODXL, B3GALNT1, RNASEH2C, SLIT2, ST6GAL2, H2AZ2, TEX2, RIPPLY3, ATP6V1C1, BACE1, SLC39A9, PIP5K1A, ADO, ABI2,
TMED7-TICAM2, VDAC2, TNFRSF11A, ANKRD33B, COXFA4, CDKN2C, DNAJB4, DNAJB11, NBEA, ZFHX4, VCF1, KLHL20, DNAJC9, CHCHD1, WHRN, GALNT10, SAR1A, OXTR, ICAM3, CORO1C, WNT9A, AGO2, DGKD, KANK2, NR2F1,
SEH1L, DNAJA1, ZNF672, LPIN2, PSMC2, ZNF317, WASHC2A, L3HYPDH, ZNF175, ZNF473, POLR2B, SUCO, RHOBTB3, DCAF4, EIF2S1, NPAS3, PAPSS2, DKK1, FAM120C, TRMU, PTPRM, BOD1, IQSEC1, SAMD4A, MED21,
CDH11, MYL9, NIPA1, PFKFB2, AK1, RAD54B, ARHGAP31, NAT8, SNRK, YIPF6, CDH2, KIAA1549, IDH3B, UHMK1, PABPC1, MAP3K13, EIF4EBP2, PPP2R5E, KCTD2, CHST2, TSEN54, CABLES2, TENT5A, GRAMD1B, ANKLE2,
TMPRSS4

Down-regulated or lower (964):
CES2, LPCAT2, GSDME, PTGS1, CYYR1, GALT, ARVCF, IRX3, ITGAV, SERPINA1, COL17A1, CHST3, TIMP3, RNF144B, RELL2, TACSTD2, MYO6, GPR137B, DSG2, KRTCAP3, ANXA1, HMCES, TRIOBP, KCNH8, TNFRSF10B,
KCNQ5, RAB11FIP4, MMP1, TSC22D3, STARD4, LGALS3BP, FDFT1, TMEM102, STAMBP, LOC102724560, AGTPBP1, MYOM2, MLLT3, MAP10, GCNT1, MFSD2A, CCNI, NECTIN1, RPL7A, TNFAIP3, PGAP2, BDKRB2, KLF3, PLPP2, NT5E,
STAT3, SERPINB13, ATXN1, ELMO3, ATP1B3, SOX7, SFI1, HTRA1, CCNB2, ATP10D, ATP6V0A1, FRAS1, PPP1R14C, BTG3, CAV2, PTBP3, PRSS12, TUSC3, PDPN, RGS20, GPSM3, SYNE3, SNAI2, SPRR1A, KIAA0040,
RPS3A, GPR107, LIN9, CCDC80, LDAH, ZNF697, SH3TC1, ADAM8, CDC16, BCL2L13, GTF2H3, SH3PXD2A, CYP27B1, NDN, RETREG3, PLD3, SQOR, FKBP5, EEF1A1, JAG2, MYL12B, EPS8L2, FOXQ1, GSK3B, IL4R,
METAP2, ZSCAN18, SH3PXD2B, YBX3, EPB41L4A, ATOSB, LYPD3, TRAK1, RPSA2, DOCK9, CPA4, RHBDD1, BLACAT1, CD109, HOXD9, CTDSP2, FKBP11, CRCT1, LITAF, MRFAP1, GPR87, NIPAL4, TMBIM1, AATF, PPIL2,
PIK3C2G, MARF1, LZTS1, RAB2A, EFL1, CD9, KCNK6, CACUL1, VLDLR, LAMA1, ITFG1, EYA2, KLF13, DENND10, OCIAD2, BAK1, ARHGAP40, PER2, DLL1, IFI16, FBXL5, PKP2, SERPINB8, SH2D5, CAVIN2,
TOB1, ETFA, KLHL2, CORO1A, MBD1, STON2, NIBAN2, CASP10, KIF16B, STK17A, DUSP14, ZNF880, ANXA4, AKNA, IL1B, MAN2A1, MDM2, AGTRAP, HECA, TP63, CPNE4, HES2, SAA2, RAB11FIP1, GPT2,
TNKS, FUT3, FMNL2, MINDY2, ZC3H7A, GSN, AREG, GNAI3, ALDH2, IRF6, CDK6, PYM1, ZNF572, TMBIM6, RETSAT, DUSP11, TXNDC17, M6PR, TRIP6, TTC39B, PGAP4, FRMD4A, NEURL1B, SGSM3, TAX1BP3,
SLC7A5, PDLIM1, DBNDD2, NAB1, UBA5, DHRS13, RAB11A, FOLR3, WFDC2, SLC6A9, ASAP2, RPS20, DSCAM, TMEM42, SEMA3C, KIAA0753, CNTN3, METTL14, PATJ, AKR1B1, IL1A, TAPBPL, ITGB5, KRT18, S100A10,
ETHE1, TBC1D14, F3, PRDM1, IQGAP1, H6PD, SLC22A15, SUPT20H, NAPRT, MAOA, IRF2BP2, RALB, AIG1, SH3YL1, TM7SF3, PALM2AKAP2, CDC50B, SENP7, LIMK2, KDM5B, FASN, SLC37A2, ERLIN1, MTSS1, STX6,
GBGT1, F11R, TUBB6, ZBTB38, RGS12, CDKN2B, PTHLH, SOX15, WDR41, AQP3, SLC8A1, RPL9, PCDH1, RNF43, PPP4R4, NPTN, BMP1, PLEKHG3, CHAC1, ERMP1, FAM167A, TRIM7, MAPK13, NLRP1, SARS2,
PPCDC, BAIAP2, MMP10, ARL8A, FRK, ZNF655, CTDSPL, CEACAM1, PROSER1, NLN, SREBF2, RGS3, ELOF1, SNX33, VILL, RTCA, STX7, MIEF2, BAIAP2L1, OPTN, KIFAP3, DNMBP, LRIG3, TJP2, PROC,
FGD6, SRFBP1, ZFP36L1, ERC2, PLXNB1, MYO18A, FOS, ABAT, TGFBR1, SPRR1B, FGFR3, ITGB4, ITGA6, AARS1, NBR1, TFAP2A, SP100, RAPGEFL1, CDK15, KATNA1, DTX2, CNOT7, CRYBG2, PLEK2, ADAMTSL4,
COBLL1, CELSR1, KIAA1671, CFH, CTNNA1, MICALL1, BHLHE40, AHNAK2, ANTXR2, SLC75A1, C1orf116, DZIP1, ITPKC, FILIP1L, ARHGEF16, SLCO2A1, PARP8, LAMA4, PCED1B, ADAM9, WDFY2, VPS25, CCND2, DAZAP2, DGLUCY,
RFTN1, MYO1D, ARHGEF1, CD44, WIPI1, CRKL, PTK7, CTSB, LAPTM5, SACK1G, TANC2, TAOK3, TBL1Y, PGF, PLXNB2, DUSP6, CRYBG1, TMEM141, GRHL2, DTX4, VSIR, TMCC3, GALNT3, SOAT2, MAT2B,
SEC14L2, HAPSTR1, VAV2, RTKN, EHD2, MAPK6, PPP1R7, SIL1, ZNF501, PLCH2, MEAK7, SLC6A15, KLF8, SLFN5, FLYWCH1, CAPNS2, KLK5, ANXA2, AP4E1, CTBP2, ARSJ, TMEM40, IMPACT, PHEX, CLMN,
CDK7, CARD6, KLK8, UBAP1, FZD6, NRAS, IARS1, SLC1A5, USP9Y, EVPLL, SH3RF2, SACK1A, AP1AR, ATP2B4, BLOC1S2, RAP1GDS1, GPBP1L1, ANKRD6, AMOTL1, C6orf132, WLS, PBX2, RHOT2, UQCRC2, PPP3CA,
TINAGL1, RNF217, USP40, CTSH, CARD11, TBC1D7, BECN1, ADGRG1, FEM1B, KCNN4, VPS35L, IL36G, RNF128, DEPDC7, CDC42BPG, MRPS10, IGF1R, PRIMPOL, HOMER2, KRT8, NUDT18, TDRP, CORO2A, JAG1, AHNAK,
AFDN, KRT5, TLE4, KRT16, MVP, ZNF502, SLC16A13, LMBRD1, AP3S2, ALDH16A1, SLC16A5, HSF2BP, TRIM38, LPAR3, TMEM132A, GM2A, GSTO1, PCDH7, NDE1, SOD2, PTPN1, ADGRF4, DYNLT1, MLLT10, SESN2,
MFSD6, ST6GAL1, IGFBP2, PPFIBP1, IFNGR1, TC2N, IKBKB, FZD7, INPP4B, PKP3, STX18, KCTD1, SDK2, DDR1, CLSTN1, RBM47, ARMCX2, ADAM10, CXADR, SERPINE2, MINK1, NXN, ZNF470-DT, TNS4, CARS1,
COG4, BRINP1, TRIM35, SLC2A9, REPS1, TGFBR2, RPL5, PTK2B, LONRF1, GGACT, GAREM1, GRID1, SNX9, KRT71, MXD1, SHC1, FKBP15, GJB5, CLDN7, DUOX1, FMNL3, FAM120B, PLEKHA1, FRMD4B, SCNN1A,
ZMYND8, DLK2, S100A14, PNKD, OXCT1, HERC3, HOXD10, SULT1E1, GRB14, STX16, PICK1, KIAA1217, GJA1, KCTD9, CLDN1, ATP12A, PYCARD, RABGAP1L, DAPP1, DNAAF9, GNAQ, CCDC3, CYBA, SLC9A1, ERCC1,
C3, RPS6, PSAT1, ZNF385A, IL1RAP, TNIP1, SERINC2, FAM120A, PRNP, COL16A1, RHCG, TFB1M, TAB2, YME1L1, PROM2, LIPG, SERINC5, TIPARP, TINF2, KDM1B, QPCT, DSPP, MCL1, SLCO3A1, ESRP2,
PCSK9, RCBTB1, ABI1, NLGN4Y, PDE4DIP, TP53, PTGFRN, FERMT1, MYO1B, PTPRK, S100A9, KRT15, IL20RB, SLC38A1, GNAI1, ZFHX3, CHTOP, RAB29, HLA-C, CFAP251, VPS36, XKR6, TRAF3IP2, KDM5D, FLRT3,
KIF13A, LYN, RBFOX2, TSTD1, PPP1R14A, MARVELD2, CARD10, ARHGAP12, EFNB1, CDHR1, APOL6, FOXP1, SDC1, MKNK1, NRP2, CHEK2, ZC3H12A, FRRS1, LIMA1, MICAL1, SLC14A1, EIF4B, EML2, STAT6, COL4A6,
ARRDC3, IRF2, TCF25, ETV6, DHTKD1, KRT78, SOX4, R3HDM2, COL22A1, CD82, PIGU, FLOT2, DMD, QNG1, MIER2, ARL4D, CDC42SE2, SLC20A2, PTPRE, GANC, TLCD2, ZNF300, EHF, PLA2G3, ZFP36,
IFNGR2, SULT2B1, ITM2B, MKNK2, SPECC1, ANXA8L1, EFNB2, PXYLP1, SLC30A1, PRPF38B, BCL11A, UBE2H, KAT2A, PDLIM4, RAPH1, UNC13D, PCMTD1, TEF, APBB2, NEK9, RPS6KA1, CDPF1, NIBAN1, TLCD3A, ZFP37,
PRKCQ, MCC, MAST4, ZHX2, PELI1, LDB2, ANO6, IRS2, ORAI3, RSPRY1, ARL6IP5, COPG2, RFLNB, TFCP2L1, WASL, CCDC8, ASCC1, SACK1B, WDR31, VSNL1, MMP14, USP3, FZR1, RPL4, RPL34,
TPM4, MTURN, N4BP1, MAMDC2, MYO5B, RPS4Y1, RNASEL, GJB6, IRX5, MEX3C, FAM135A, SEMA4A, COL8A1, PI4K2A, ORMDL2, ETS1, STOM, TPD52L1, PTER, SERPINB2, SRGAP2, REXO2, SERPINE1, GLMN, RASSF10,
KRT6A, BCAT1, TFPI2, DPEP2, PRAF2, TMEM154, SPATA18, OSTF1, TNFAIP8, MOB3B, FAF1, EPHA1, E2F4, TMOD3, MRC2, TSPAN1, IGSF3, KLK9, NFIA, NOTCH3, STK24, MMS19, PLGRKT, NRG1, DDX3Y,
TTC29, LYST, AVPI1, CDC20, NAGS, JUP, GMPR2, PGM2, TRIM6-TRIM34, SERPINB5, PRPF40B, SH3BGRL2, LRRC1, IL1RN, ZMYM3, GPSM2, GPX3, SPINT1, ZNF219, MED15, RNF41, NTM, LDAF1, CELSR2, AOPEP,
S100A11, FHIP1A, ARHGEF4, ERBB3, TCEA1, HEXA, PLXNA2, KLF6, PRRG4, ERBB2, C1orf21, ASH2L, ARHGAP1, TRIM29, SSH1, DSE, SREBF1, LTBP3, CTSC, CLCA2, PORCN, AP1G2, PSMD5, DDIT4, RABGAP1,
FAM110C, NPC2, ITGA5, PTEN, CCBE1, PLK2, FLRT2, SALL3, NFIB, APOBEC3G, HOXB9, MTUS1, DDB2, LAMC1, UBN1, PHLDA1, B4GALT1, LYPLA1, PLEKHA2, LRIG1, PIAS3, GRB7, ARPC2, NSMAF, MIDN,
PTPN3, IRX4, GSTO2, SERPINB1, BIN3, IGF2R, WTAP, TRIM22, DAB2IP, MFAP2, LAMC2, MXRA5, TPBG, MID1IP1, PTGR1, OAT, MIPEP, UBE2Q2, CNKSR1, TRAF4, DDX39B, CERCAM, ADAP1, SLC38A5, GRHL3,
BARX2, EGR1, ST6GALNAC2, MYO10, GLG1, PLPP6, LHX1, HOOK3, THSD4, DENND2C, KRT19, FKBP10, KDF1, GJB3, SNX29, MPZL2, ARMCX4, PTGS2, PARN, GALNT14, DLST, CXCL11, MMACHC, PDGFA, ZNF90,
ARRDC1, PRSS22, SEMA4B, SGTB, CARD16, ESRP1, POLL, RAD23B, SOWAHC, EGFR, LRRC8C, ARAP1, LGALS9C, KLF7, GAS6, GSTP1, CAMSAP1, BTG1, PLEKHG1, TBC1D2, GJB2, G0S2, LPAR6, ARHGEF17, ERLIN2,
TXN2, MRPL15, RAB38, ITGB6, BNC1, PALLD, CTTNBP2NL, DGKA, KCTD12, CCDC25, ATP1B1, SPTBN1, SPATA22, PHYHIPL, RPS4X, PKN1, ATF4, CALCOCO1, NSD2, BICD2, NPM3, CIC, CDH4, TUBG2, EFEMP1,
YAP1, CYP2S1, RAB31, PERP, DUS2, AP1M2, RPL3, APOL2, ZNF223, SHMT1, FGD4, NCOA7, ZNF582, NAP1L5, HAS3, CD1D, SUCLG2, AIFM3, HNRNPC, PAX8, LNX2, EMB, FXYD3, CERS3, UGT1A6,
RAPGEF3, DSC3, ZFP36L2, TREM2, SACK1F, ZBED2, LFNG, CXCL16, PLK3, STING1, CDH15, ABLIM1, CD24, ARMH3

Set: GSE48812 8 V 1 SULFORAPHANE HUMAN
Study: GSE48812
